Organism: Rattus norvegicus
Source: Enrichr library TG GATES 2020
Set type: genes differentially expressed in rat or human cells and tissues after a compound
Resource: https://toxico.nibiohn.go.jp/english/

Genes (766):
Ppm1k, Tmem263, Eci1, Fsd2, Fancc, RT1-T24-4, Ankrd45, Ccng2, Usp7, Isyna1, Rassf8, Camk2d, Shcbp1, Vrk1, C11h21orf91, Anapc16, Pth1r, Smagp, Crcp, Eps15, C2h1orf162, Igsf6, Cttnbp2nl, Gpr146, Rac2,
Stab1, Rab32, Cd74, Rps13, C18h18orf54, Lhx2, Prkab2, Il18, Dmgdh, Ccl5, PRSS43, Zfhx3, Ago2, Pde6g, Gnb3, Ubr3, Plscr1, Zkscan3, Flii, Aspm, Ggt7, Slc25a15, Otulinl, Fam107b, Pkp2,
C1qc, LOC100909739, Pld4, Ctdspl, LOC684841, Ldlrad4, Ccnb2, Cotl1, Ttc28, Ednrb, Galnt1, Itsn2, Pals1, Mertk, LOC102551473, Or7a37, Heca, Zbtb7a, Elf1, Iqgap1, Scrn1, Rimbp2, Vcpip1, Edc3, Brd4,
Hpca, Nceh1, Rtf1, Prune2, Olfml3, Arhgap5, Ube3a, Brd1, Ppp3r1, Tspan3, Mmp14, Ccar1, Mgat1, Pla2g3, Grk6, Chsy1, Emilin3, Bri3, Mcm4, Smurf2, Rbm27, Psip1, Srpk3, Champ1, Zfp697,
Gatm, F8, Cd52, Anapc2, Ccdc17, Psma7, Cpne8, Ctla2a, Ubn2, Tmem127, Ncoa1, Tet3, H1f0, C10h1orf35, Fermt3, C10h5orf47, Ccdc167, Fhl2, Acer3, Rdh5, Meis1, Dyrk2, Cep164, Mpeg1, Cd68,
Rcn1, Pde1b, Mgst2, Slc44a1, Nfat5, Frs2, Vim, Insrr, Gapvd1, LOC102555503, Akr1b1, Fyb1, Psen1, Slc13a4, Igfbp3, Haus6, Dek, Atp23, FAM177A, Abcc3, Slc34a2, Slu7, Stac3, Akip1, Laptm5,
Ppia, Irf9, Nectin2, Anxa3, Dcp2, Ube2c, Actr2-ps1, Ankrd44, Tfec, Avpr1a, Acad10, Nckap1l, Mtdh, Tsc22d4, Kat6a, Klhl40, LOC102557498, LOC100911992, Syf2, Pnck, Tmem87b, Slc6a20b, Smpd3, Decr1, Dhrs13,
Fbxo33, Esf1, Ppm1a, Rhoa, Mga, Acot2, Acvr1c, Enpp1, Tnfaip8, LOC102554026, Tubb5, Coro2a, Osgep, Wtap, Atrnl1, Rtn4, Cog5, Strn, Lrp3, Ppp2r2a, Rasa1, Filip1, Tent2, LOC102550606, Akt2,
Azin2, Mapre3, Dkk3, Ccdc93, Birc7, Thsd4, Ect2, Zc3h13, Slc6a6, Gzma, Cdh2, Cfap36, Glipr1, Rc3h1, Dcph1, Maf1, Tmed9, Snrpb2, Rflna, Crem, Cacna1f, Pnldc1, Eif2ak1, LOC102554740, Cavin2,
Cdk14, Poglut1, Nt5c3b, Cdh15, Map4k4, Srpk2, Nacc2, Col5a2, Cdk12, Cdca3, Ston2, Dux4, Rnf145, Ramp2, Col26a1, Cxxc1, Stat1, RT1-Ba, Lrrc8c, 2610008E11Rikl, Begain, Leng8, Sec62, Cblc, Baz1a,
Elk3, Hip1, GM44505, Zic2, Morc4, Chmp1b, Klf15, Fgl2, Topors, Cyth1, Col14a1, Glt8d1, Ptn, Rbl1, Wwc1, Fyn, Rln1, Faap100, Cyp3a18, Ackr2, Mbnl2, Exoc5, Ddx6, Dpysl2, Erg28,
Vnn1, Zfp688, Ncor1, Retreg3, Taf15, Pmp22, Ints12, Zeb2, Rab8b, Zfp575, Slfn2, Grin2c, Csnk2a2, Tcf7, Mark2, Acsm2, Mzt1, Palm3, Gucy1b1, Col1a2, Tbx2, Mettl17, Stk10, Tmod3, Tmem151a,
Ppp3ca, Ccdc80, Cyp1a1, Tspan13, Crnkl1, Prickle2, Slc35a1, Pltp, Zfp874b, Panx1, Glis2, Tbpl1, Spdya, Snx8, Mageh1, Plvap, Wfdc6a, Tcf7l2, Slc15a3, Rcn2, Dst, RT1-CE5, Dnajc24, Hopx, Mef2c,
Neurl1, Prkcb, Trmt44, Ccdc34, Klf13, Ppm1l, Phf14, Abhd2, Tlcd4, Mki67, 1700020N01Rikl, Sh3rf3, Dhx9, Asxl2, Dlg4, Actn1, Tnfaip8l2, Aff4, Ssx2ip, Sgf29, Larp1, Nectin3, TMEM170, Apobec1, Nmnat2,
Kif22, Igfbp7, Tmem212, Kdm5c, Ptpn18, Sh3bgrl3, Cyrib, Rmdn2, Cdkn2aip, Axl, Senp6, Colec12, Mylip, Stk17b, Rangrf, Nav2, Chd1l, Tshz1, Sclt1, Chek1, Tcf12, Dab1, Pbrm1, Appbp2, Tifab,
Uxs1, Clec4a1, Dhdds, Kif13a, Zfp704, Zmynd8, Zcrb1, Smarca4, Dtymk, Ptprd, Syncrip, Slc7a7, Tlk1, Gstp3, Cnot6, Pkp4, Cdkn3, Atp8b1, Tmem42, Chic1, Yy1, Fam193a, Siva1, Rdx, LOC102549278,
Dnajc30, Fbxw7, LOC100909866, Lao1, Mtmr7, Top2a, Wfdc21, Slc39a10, Bub1, Atp11a, Ly86, Nrg1, Kplce, C1ql1, LOC102554078, Wipf1, Klrg1, Bptf, Patz1, Cybb, Pfkp, Drd4, N4bp2l1, Rerg, Prss27,
Cwc27, Plekha3, Mest, Stim1, Zhx1, Pla2g4a, Myct1, Bgn, Slc25a48, Fpgs, Hbb-b1, Xiap, Nudt16, Rgs10, Brd10, Csf1r, Ormdl3, Pla2g5, Slfn5, Adgrl2, Copg2, LOC134484068, Aldh1a1, Rasip1, Cpne7,
Ccl6, Aplp2, Cc2d2a, Cndp1, Paqr8, Zfhx4, Clec4a3, Rprm, Twsg1, Cyb561a3, Akr7a3, Ipmk, Gsta3, Ccdc107, C8h15orf61, Kmt2e, Parm1, Nit1, Cbx5, Rwdd2b, Tmtc1, Ppp3cb, Thoc2, Rasal2, Obi1,
Naa35, Mtmr10, Rrm1, Cd8a, Ipo13, Npl, Rbms3, Nsrp1, Lama2, Fbn1, Rbms1, Cpm, Fcna, Minar2, Xpnpep2, Lix1l, Tmx1, Ybx3, Fxr1, Pbx3, Scamp2, Fbxw2, Ext1, Klf6, Dock10,
Dock9, Rasgef1b, Cdc25b, Tstd3, Cd163, Cd53, Pacs1, Ube2q2, Cnksr1, Zyg11b, Cidea, Gpsm3, Islr, Ube2d1, Gpr37l1, Opn3, Eeig2, Lgi3, Zfp420, Ccnd1, Rictor, Fermt2, Bmyc, Nbea, Cdk10,
Gpx7, Apaf1, Zbtb7b, Dusp7, Pkib, Eva1b, Asb5, Rab27a, Nt5e, Mycbp2, Ugt2b7, Pim3, Hyls1, Lum, Gabrd, Olfml2a, Nrep, Rpp14, Nr2f6, Chrm5, Papss2, Fstl1, Nfib, Prkra, Slc9a2,
Fndc3a, RT1-Db1, Dsc2, Rad23b, Ocel1, Hoxd4, Cyp1a2, Vps13b, Msrb3, Pbx2, Plaat3, Bmf, Hck, LOC100912140, Hnrnpa1, Eml4, Cd300a, Adgre1, Xrn1, Lpcat4, 2610318N02Rikl, Clec2l, Aldh1b1, Tmem260, Hook3,
Gypc, Zbtb18, Ly6g6c, MFAP1B, Socs5, Orai1, C5h1orf159, Sec63, LOC683192, LOC102548694, Bmp5, Lce3d, Abi3bp, Pamr1, Safb2, Golm1, Gcnt2, H2AW, Wdr95, Sgk3, Tbl1xr1, Cpsf6, Cdkn1a, Lif, Gmcl1,
Ddn, Cmip, Zmym2, RT1-Da, Fcer1g, Lrfn1, Snx27, Slc25a51l1, Pdgfrb, Tent5a, Arhgap9, Prps2, Sytl1, Csgalnact2, Npc2, Itgb1, Slc9a6, Syndig1l, Nfia, Evi2b, Smc6, RYK-PS1, Ppp2r3c, Taf9b, Ugt2b1,
Icoslg, Rasgrp3, Yipf7, Psmd14, Dpp8, Fam98b-ps1, Btbd2, Zfpm1, Cnksr3, Sod3, Anks1a, Gfi1b, Kdm2b, Scd, Cln8, Cdkl5, Srsf11, Ripply1, Trub2, Shisa8, Tyrobp, C1qtnf4, Wfdc1, Hacd2, Ets1,
LOC102554630, Mrap, Wwc2, Zfp503, Leo1, Tyw1, Snapc1, Got1, Agfg2, Tceal1, Unc93b1, Magi3, Coro1a, Scn3b, Dcn, Sp140, Hoxc4, Mir1199, Sypl2, Cav2, Cd5l, Tnfrsf9, Ptgs1, Eif2b5, Ifit2,
Igf2bp3, Ccna2, U2af1l4, Zfp367, Marcks, Fam13b, Hpgd, Cxcl12, Apbb1ip, Itga3, Pdpk1, Pak1ip1, Tacc3, Smim15, Itgal, Ctss, Wwp1, Cnot6l, Akap7, Pip4k2a, Rab2b, Nradd, Ceacam1, Alcam, Adam8,
Acsl3, Tspan8, Tef, Swi5, Slco1a6, Myo1e, Sowahc, Arrdc4, Pi4k2b, LOC120102855, Pspc1, Gngt2, Spmip6, Ap1s2, Klhl7, Pum2, TIC1, Msn, Ggta1, Sstr4, Ckb, Etnk1, Lpxn, Mmp2, Cfd,
Serpinb6a, Kif20b, Kmt5a, Eif3a, Eif4e3, Srek1ip1, Emp1, Taok1, Reln, Pard3, Hap1, Col1a1, Zbtb20, Tpbpa, Ptprm, Sin3a, Hdgf, Rgs17, Ostm1, Med30, Rundc3a, Apol9a, Erbin, Cadps2, Zfp281,
Cyp27b1, Yipf3, Serpine2, Slc35f5, Serp2, Lemd2, Phf6, St3gal5, Cant1, Dhx40, Skap2, Nipbl, Ccpg1, Kctd1, Scaf11, Tcaim

Gene set: 4d bucetin
